# CPC002 HCC515 24H-cp 94253 hydrochloride-10.0

Organism: Homo sapiens
Source: Enrichr library LINCS L1000 Chem Pert
Set type: genes differentially expressed after treatment with a drug or compound
Resource: https://clue.io/

Up-regulated or higher (25):
ADAMTS2, ALG12, ALPG, ARFRP1, ASB4, ATN1, ATRX, AURKA, BCL7A, CLN5, CYP2R1, DLG3, DNAH3, DNAJA2, FOXG1, FUBP1, GAP43, GATA2, HAVCR1, HNRNPH2, HTR3A, IFNA2, NPDC1, RETREG2, SOX11

Down-regulated or lower (56):
- GPATCH1 (G-patch domain containing 1)
- NCAPD2 (non-SMC condensin I complex subunit D2)
- EHMT1 (euchromatic histone lysine methyltransferase 1)
- ARHGAP26 (Rho GTPase activating protein 26)
- PTPRJ (protein tyrosine phosphatase receptor type J)
- NCR3 (natural cytotoxicity triggering receptor 3)
- NR2F6 (nuclear receptor subfamily 2 group F member 6)
- RARB (retinoic acid receptor beta)
- HMOX1 (heme oxygenase 1)
- ITGB3BP (integrin subunit beta 3 binding protein)
- AKR1C3 (aldo-keto reductase family 1 member C3)
- NPAS2 (neuronal PAS domain protein 2)
- B4GALT7 (beta-1,4-galactosyltransferase 7)
- AREG (amphiregulin)
- CNOT4 (CCR4-NOT transcription complex subunit 4)
- TCFL5 (transcription factor like 5)
- CCL18 (C-C motif chemokine ligand 18)
- ATP6V0A1 (ATPase H+ transporting V0 subunit a1)
- KIF18B (kinesin family member 18B)
- ATXN1 (ataxin 1)
- HNRNPR (heterogeneous nuclear ribonucleoprotein R)
- SPR (sepiapterin reductase)
- KLK13 (kallikrein related peptidase 13)
- KCND2 (potassium voltage-gated channel subfamily D member 2)
- HLA-DMA (major histocompatibility complex, class II, DM alpha)
- IGFBP2 (insulin like growth factor binding protein 2)
- CCL5 (C-C motif chemokine ligand 5)
- PCLAF (PCNA clamp associated factor)
- TM9SF2 (transmembrane 9 superfamily member 2)
- PDIA6 (protein disulfide isomerase family A member 6)
- DTX2 (deltex E3 ubiquitin ligase 2)
- KIFC3 (kinesin family member C3)
- PLP2 (proteolipid protein 2)
- ST3GAL6 (ST3 beta-galactoside alpha-2,3-sialyltransferase 6)
- CHD7 (chromodomain helicase DNA binding protein 7)
- CALU (calumenin)
- FBXO9 (F-box protein 9)
- NBR1 (NBR1 autophagy cargo receptor)
- PMPCA (peptidase, mitochondrial processing subunit alpha)
- JAG2 (jagged canonical Notch ligand 2)
- IGFBP1 (insulin like growth factor binding protein 1)
- NFKBIE (NFKB inhibitor epsilon)
- HUS1 (HUS1 checkpoint clamp component)
- PTMA (prothymosin alpha)
- DECR2 (2,4-dienoyl-CoA reductase 2)
- NR4A3 (nuclear receptor subfamily 4 group A member 3)
- NOX4 (NADPH oxidase 4)
- PTPRC (protein tyrosine phosphatase receptor type C)
- HUNK (hormonally up-regulated Neu-associated kinase)
- CD3E (CD3 epsilon subunit of T-cell receptor complex)
- MYCBP2 (MYC binding protein 2)
- ITGB3 (integrin subunit beta 3)
- ALDH18A1 (aldehyde dehydrogenase 18 family member A1)
- ITGBL1 (integrin subunit beta like 1)
- PNLIPRP2 (pancreatic lipase related protein 2 (gene/pseudogene))
- ATG4A (autophagy related 4A cysteine peptidase)
